Gene set: SLC32A1
Species: Homo sapiens
Database: Harmonizome dataset LINCS L1000 CMAP CRISPR Knockout Consensus Signatures
Description: solute carrier family 32 (GABA vesicular transporter), member 1. The protein encoded by this gene is an integral membrane protein involved in gamma-aminobutyric acid (GABA) and glycine uptake into synaptic vesicles. The encoded protein is a member of amino acid/polyamine transporter family II. [provided by RefSeq, Jul 2008] (NCBI Entrez Gene Database, 140679)
Link: https://ncbi.nlm.nih.gov/gene/140679
Set type: gene perturbation
Association: gene-gene associations by differential expression of gene A following perturbation of gene B
Measurement: gene expression by L1000 assay

Increased expression (250):
S100P, S100A8, AKR1C3, ATF3, AKR1C2, GPNMB, RRAGD, NEBL, HSPA1A, EMX2, GPR137B, MME, MNAT1, S100A9, CHAC1, CRYAB, LTF, COL11A1, BAMBI, AHNAK2, BBOX1, HSPA2, TNFAIP6, AKR1B1, ECM1,
AKR1C1, GALNT14, CXCL8, AKAP12, ASS1, CALB1, NQO1, H2AC6, SAT1, NOX4, CSTA, PERP, CDKN1A, TPM4, FMO1, CYP1B1, INHBA, CLDN10, ALDH3A1, RCAN1, CD52, RHOBTB1, ZIC1, GUCY1A1, ADM,
SNAI2, SIK1, CSRP2, KCNJ15, KRT7, P4HA2, TNNC1, MFAP3L, POSTN, KHDRBS3, CEMIP, BHLHE41, CXCL1, GJA1, SCEL, SLCO4C1, CHIC2, BCL2A1, KRT6A, POLR2D, TRIP6, FABP7, CD59, DNAJB9, UGCG,
MGAM, CDK14, CRISP3, LY96, FOSL2, MMP10, FTH1, H1-2, INAVA, CCL20, GPC4, PIR, GALNT1, PPP1R15A, TMEM47, MAL, CEL, YPEL5, RABGAP1L, GPX1, FOLR1, HTR2B, RALA, AKAP9, ZMYM2,
TRIM29, KCNJ16, MITF, SLC38A6, ZFAND5, SEMA5A, MFAP5, MLF1, HMOX1, KRT14, PCOLCE2, IL1RN, ALDH8A1, KL, SLPI, KLHL24, COG7, ENPEP, UCHL1, SULT1C2, TMEM176A, CTSK, FABP4, ATP6V1G1, BTF3P11,
EPHX1, FMO2, TMEM260, UPK1B, HSPH1, ANGPT1, VLDLR, FAM107A, NRCAM, LOX, TIMP2, ECM2, UPP1, BHMT2, PTN, CXCL5, LGMN, FXYD3, LMCD1, NUAK1, SLC17A3, EIF4E2, MREG, CYP24A1, TSPAN1,
TSPAN12, FXR1, TNNT1, DOK5, QPCT, CEBPG, CXCL3, CARS2, ACOT13, SDC1, POPDC3, TRIM16, SLC1A1, TTC9, KLHL41, PNMA2, TIPARP, AOX1, CNTN1, KRT5, PDE4DIP, RAI14, NR1D2, MAFF, HSPA6,
STX7, ME1, LARP6, H2BC5, MVP, THBS2, ISG20, QTMAN, YTHDF1, GSK3B, PODXL, DNAJB1, FGGY, UBASH3A, STK26, IER5, IRS2, SERPINB2, NR4A3, CYB5A, IL1A, GOLT1B, VCAM1, PRUNE2, RRAD,
S100A7, SAMD4A, PDZK1, NAMPT, RGS1, INTS6, PXDC1, CLIC3, NMRK1, KLF9, VEGFA, PREPL, TIMP4, SOCS2, GRWD1, PSMB7, CAPN3, IFT27, CD58, PSCA, S100A2, IL1B, PSMB9, MMP19, FIS1,
RIT1, JUP, SIX1, CX3CR1, TXNDC9, TMEM176B, GABARAPL1, RAP2A, PLA2G4C, SNAPC1, AK1, GPRC5A, MBL2, HILPDA, MRPL57, EFNB2, TPM2, RARRES2, DAB2, CYP2J2, IGLL1, PIAS2, MSMB, B9D1, FOXG1

Decreased expression (250):
LSM5, SIRT3, LEF1, JCHAIN, BST2, SFRP1, APLP2, PTCH1, C7, CHPT1, EIF4G1, DLK1, CHKB, DPYSL3, KIF20A, FABP1, SOBP, PCLAF, OLFM4, NCAPD3, CFD, CD93, NFIB, LGALS1, MATN2,
SORL1, GUCY2C, NR2F2, LMNB1, SNX1, NUCKS1, GOLM1, IGFBP5, HHEX, PDE8A, NBPF10, COL15A1, DNAJA3, CLPX, IFITM1, GREB1, DNMBP, CHSY1, P4HB, LAMP5, AHNAK, PAFAH1B1, OAS3, RAPGEF5, ACAD8,
LYZ, YWHAB, SERPINE2, PLA2G2A, CCP110, MGP, GPA33, MAN2A1, RUFY3, CDC42EP4, PRC1, NAV2, ATAD2, CLCA1, PDCD4, NFIC, RAB4A, MMP12, S100A10, TSPAN5, CPOX, GSTM3, RFX5, TFF3, ABAT,
NETO2, ZBTB35, MAOA, SRSF1, CPE, NELL2, COL14A1, ZW10, MYBL1, CYP2B6, CTNNAL1, HELLS, EPHB2, PRPH, COL6A2, TCF7, HLA-DQA1, PEG3, TNC, KCTD12, TGFBR3, MMP2, SC5D, HYOU1, NR3C2,
LRP8, ESYT1, RTN4, COL4A2, THOC2, CELF1, CAMKK2, H1-0, CRTC3, PHF20, TMT1A, COL6A1, ZG16, DEGS1, FGFR1, GGCT, CA2, DIXDC1, RASA4, SIK3, TFF1, TSPAN7, SPTSSA, FOXF1, KIF1B,
KLHDC8A, CFTR, SORD, MAOB, NID1, CSGALNACT1, RNH1, SKP2, CTR9, LRRFIP1, TACC1, CROCCP2, SFTPB, DPY19L1, CD200, PPA2, SEC23A, CRYBG1, ABHD3, ZEB1, SIAH2, HOXC6, SLC39A6, ECE1, MSX1,
EMILIN1, GATA2, GLYR1, THYN1, SPINK4, HNRNPA2B1, KCND3, IL6ST, SLC26A2, APOA1, RTF1, GNA11, XK, APOB, IGFBP2, NCAM1, RTN1, DLX2, GANAB, PCSK6, STMN2, TM9SF3, NEMP1, KMT2A, RPS17,
H2AX, KCTD5, NFATC3, HEPH, WFDC1, PLTP, TOB1, RNF11, DHRS2, GUCA2A, SYBU, PCNP, HOXA10, NAGPA, ANXA6, C4BPA, PHACTR4, PRKCA, TMPO, SUB1, VPS28, FCGBP, USP7, DMD, SLC26A3,
A2M, NIT1, CCL21, PDPK1, TMEM204, SLC25A24, PCYOX1L, RPN2, PIAS1, CREB3L2, RPS6KA5, CTSG, ACSL5, DCPH1, GOLGA8A, STK17A, TMBIM6, KIF11, CDC7, EPHX2, ACAT2, F13A1, NIPSNAP2, CST3, SOAT1,
LMNB2, PRKAR1A, CDKN1B, RAD23B, RFC5, RACGAP1, HDAC3, HLA-DRA, PRKDC, SH3BGRL, AVL9, PRDX2, SUCLG2, ZNF217, DMBT1, KRT1, CDCA4, CKAP2, MTUS1, DHRS1, HS2ST1, CD99, EI24, FUBP1, NDRG3
